# CPC017 A549 6H-dexamethasone acetate-10.0

Organism: Homo sapiens
Source: Enrichr library LINCS L1000 Chem Pert
Set type: genes differentially expressed after treatment with a drug or compound
Resource: https://clue.io/

Up-regulated or higher (101):
UBR7, SLC5A6, TIPARP, ICAM2, BCL6, ARID5B, P2RY2, ENTREP3, ADH5, HIP1R, CCDC144A, BTBD2, STX1A, DNAH3, BAIAP2, TGOLN2, CYP1A2, CTSE, GRIK1, CXCR4, NPEPL1, APOBEC3B, CEP85, WNT7A, KDM4C,
LGI1, CDC14A, CCDC59, FRZB, ACOT7, HTR5A, WSB2, ARFIP1, DYRK1B, IDH3B, DNTTIP2, GPR137, BCAP29, NPAS2, NCR3, C11orf71, TRIM13, GPER1, IER3IP1, GCLC, YWHAE, UBQLN2, TMEM94, DDX4, FAM53B,
TCF12, APBA1, HBB, CYP51A1, RNF34, ADRA2B, NPHP4, INVS, ALOX5AP, PKLR, PPP1R7, NPRL3, KAT8, ITPR1, ARHGAP33, HS3ST3A1, REEP4, DACT1, SORBS3, RBCK1, PAIP1, PLS1, ST6GAL1, RAF1, CDC23,
APOBEC3A, AURKA, IDH3A, ADRB3, SMYD3, ADRA2A, BUB1, KATNA1, APOE, FBXO9, CYTH1, ZNF451, PREPL, CEP104, HBS1L, ETF1, COPZ2, PATJ, SOS2, PTMA, LAP3, PRCP, DBI, CCNB2, ARSL,
GYPA

Down-regulated or lower (68):
ADGRB3, AGPAT3, AGPAT4, AKT1, ALDOB, ANK2, APOA1, APOC4, AQP1, ARHGAP35, ASAH1, ATXN7L1, B3GALT1, BGN, BHLHE40, BLZF1, BNC2, BRD3OS, BTBD3, CACNB2, CARMIL1, CASP10, CCDC81, CCKAR, CD81,
CD93, CDHR1, CDKN2D, CLDN7, CLN3, CMAS, CREB1, CTRB2, DKK3, ERGIC3, ERLIN1, FAM120A, FAM149B1, FDFT1, GABRP, GJD2, GM2A, GPRASP3, GTF2E2, GYS1, H3C11, HEATR1, HEMK1, HSPA1A, INHBE,
MAP2K4, MIF, NPC1, NPR2, NUP62, PPP2R5D, PROS1, PTK2B, PTPRC, RAC2, RNH1, SH3BP5, SYK, TCF7, TMCO1, TNFRSF21, UTP25, XBP1
